Organism: Homo sapiens
Source: Harmonizome dataset Tahoe Therapeutics Tahoe 100M Perturbation Atlas
Set type: drug perturbation
Association: gene-drug perturbation associations by differential expression of gene following drug perturbation
Measurement: gene expression by RNA-seq

Increased expression (100):
- PALM2AKAP2 (PALM2 and AKAP2 fusion)
- LMO7 (LIM domain 7)
- MTSS1 (MTSS I-BAR domain containing 1)
- SLC35F3 (solute carrier family 35 member F3)
- BCAR3 (BCAR3 adaptor protein, NSP family member)
- IL1RAPL1 (interleukin 1 receptor accessory protein like 1)
- PDE4D (phosphodiesterase 4D)
- PDLIM5 (PDZ and LIM domain 5)
- KCNMA1 (potassium calcium-activated channel subfamily M alpha 1)
- MAP4K4 (mitogen-activated protein kinase kinase kinase kinase 4)
- PODXL (podocalyxin like)
- MACF1 (microtubule actin crosslinking factor 1)
- PLEC (plectin)
- DPYD (dihydropyrimidine dehydrogenase)
- MPRIP (myosin phosphatase Rho interacting protein)
- RASAL2 (RAS protein activator like 2)
- HIVEP2 (HIVEP zinc finger 2)
- FOXO1 (forkhead box O1)
- HIVEP3 (HIVEP zinc finger 3)
- AKAP13 (A-kinase anchoring protein 13)
- MSN (moesin)
- HERC4 (HECT and RLD domain containing E3 ubiquitin protein ligase 4)
- PSD3 (pleckstrin and Sec7 domain containing 3)
- GRB10 (growth factor receptor bound protein 10)
- ABTB2 (ankyrin repeat and BTB domain containing 2)
- LAMA5 (laminin subunit alpha 5)
- RAI14 (retinoic acid induced 14)
- RABGAP1L (RAB GTPase activating protein 1 like)
- ANO1 (anoctamin 1)
- RNF217 (ring finger protein 217)
- HMGA2 (high mobility group AT-hook 2)
- RCOR1 (REST corepressor 1)
- ITGA3 (integrin subunit alpha 3)
- INTS6 (integrator complex subunit 6)
- PTK2 (protein tyrosine kinase 2)
- THSD4 (thrombospondin type 1 domain containing 4)
- SULF2 (sulfatase 2)
- HSPG2 (heparan sulfate proteoglycan 2)
- LAMC2 (laminin subunit gamma 2)
- ASAP2 (ArfGAP with SH3 domain, ankyrin repeat and PH domain 2)
- TRIO (trio Rho guanine nucleotide exchange factor)
- ZSWIM6 (zinc finger SWIM-type containing 6)
- KIAA1671 (KIAA1671)
- DPYSL2 (dihydropyrimidinase like 2)
- EFNA5 (ephrin A5)
- MYH9 (myosin heavy chain 9)
- GBE1 (1,4-alpha-glucan branching enzyme 1)
- NRIP1 (nuclear receptor interacting protein 1)
- AOPEP (aminopeptidase O (putative))
- INPP4B (inositol polyphosphate-4-phosphatase type II B)
- FRMD6 (FERM domain containing 6)
- VCL (vinculin)
- DOCK5 (dedicator of cytokinesis 5)
- LPP (LIM domain containing preferred translocation partner in lipoma)
- MECOM (MDS1 and EVI1 complex locus)
- LUZP1 (leucine zipper protein 1)
- DDX60L (DExD/H-box 60 like)
- ZMIZ1 (zinc finger MIZ-type containing 1)
- TBC1D8 (TBC1 domain family member 8)
- AMOTL1 (angiomotin like 1)
- ADAMTS16 (ADAM metallopeptidase with thrombospondin type 1 motif 16)
- ACTN1 (actinin alpha 1)
- DST (dystonin)
- PLS3 (plastin 3)
- PICALM (phosphatidylinositol binding clathrin assembly protein)
- CDH11 (cadherin 11)
- CDK6 (cyclin dependent kinase 6)
- RAD51B (RAD51 paralog B)
- MYOF (myoferlin)
- KLF12 (KLF transcription factor 12)
- LRRFIP1 (LRR binding FLII interacting protein 1)
- PYGL (glycogen phosphorylase L)
- NAV2 (neuron navigator 2)
- SMAD3 (SMAD family member 3)
- MBOAT2 (membrane bound glycerophospholipid O-acyltransferase 2)
- ASAP1 (ArfGAP with SH3 domain, ankyrin repeat and PH domain 1)
- ITGB4 (integrin subunit beta 4)
- EXOC4 (exocyst complex component 4)
- GRK5 (G protein-coupled receptor kinase 5)
- EXT1 (exostosin glycosyltransferase 1)
- MEGF6 (multiple EGF like domains 6)
- DCBLD2 (discoidin, CUB and LCCL domain containing 2)
- DOCK4 (dedicator of cytokinesis 4)
- EGFR (epidermal growth factor receptor)
- SIPA1L3 (signal induced proliferation associated 1 like 3)
- PLXNA2 (plexin A2)
- SMYD3 (SET and MYND domain containing 3)
- DGKH (diacylglycerol kinase eta)
- ST3GAL6 (ST3 beta-galactoside alpha-2,3-sialyltransferase 6)
- ABLIM3 (actin binding LIM protein family member 3)
- IRAK2 (interleukin 1 receptor associated kinase 2)
- FNDC3B (fibronectin type III domain containing 3B)
- CSMD2 (CUB and Sushi multiple domains 2)
- HIVEP1 (HIVEP zinc finger 1)
- MEF2A (myocyte enhancer factor 2A)
- ATP2B4 (ATPase plasma membrane Ca2+ transporting 4)
- TSC22D1 (TSC22 domain family member 1)
- SEMA5A (semaphorin 5A)
- KCNK1 (potassium two pore domain channel subfamily K member 1)
- SPIRE1 (spire type actin nucleation factor 1)

Decreased expression (100):
GAPDH PTMA ENO1 B2M TPT1 TMSB10 CLU KRT17 HSPA5 UBC RPS8 HSP90B1 RPS21 HLA-B NAMPT ARL6IP1 S100A10 RPS27A EMP1 TMSB4X TIMP3 LMNA GOLGA4 CD55 RPL11
PGK1 CANX HSP90AB1 ERC2 RPLP2 LDHA GNAS IFITM3 RPS13 MT2A RPL12 RPLP1 RPS24 YWHAB IGF2 RPL23 S100A6 IFITM1 RPS3 NUCKS1 IFI16 PRRC2C NAP1L1 CALU SF3B2
ANXA1 RBM39 EIF1 DSTN POTEF RPL26 TAF1D AHNAK SERINC3 H1-0 LOC112694756 ARFGEF2 MORF4L2 RPS6 NDRG1 RPS25 KDM3A RPL34 RPS19 RPL31 CALR S100A2 NPM1 COX4I1 RPS12
KTN1 TXNIP S100A11 RPLP0 FTL TOP2A VDAC1 S100A9 WSB1 MARCHF6 SH3BGRL3 OGA EIF4A1 HLA-A TM4SF1 SLC25A5 RPL5 APLP2 ATP1B1 RPL9 RPL7A DNAJA1 CALM2 CAV1 ALDH3A1

Set: Baicalin_Hs 766T
Baicalin perturbation in Hs 766T cell line (Tahoe Therapeutics)
